# CPC006 VCAP 24H-parthenolide-20.0

Organism: Homo sapiens
Source: Enrichr library LINCS L1000 Chem Pert
Set type: genes differentially expressed after treatment with a drug or compound
Resource: https://clue.io/

Up-regulated or higher (235):
AASS, ABAT, ABCA1, ABCB4, ABCC3, ACTG1, ADCYAP1, ADH5, AKAP8L, AKAP9, AKR1C2, ALDH3A1, ALDOB, ALOX5AP, AMDHD2, AMT, AMZ2, ANK1, ANK2, ANKRA2, ANKRD12, ANKRD17, ANP32A, APEH, APOE,
APPBP2, AQP1, ARHGEF3, ASB4, ASIC2, ATG9A, ATP5F1D, ATP5MJ, ATP9B, ATXN10, BAG4, BAP1, BCAN, BLCAP, BMP7, BNC2, BPGM, BTBD2, BTG3, BTN2A2, BTN3A3, C11orf71, C12orf43, CA5BP1, CACFD1,
CACNA1D, CANT1, CAPRIN1, CASKIN2, CAV2, CCDC59, CCR3, CCR9, CD33, CD81, CDC40, CDH15, CDHR1, CDK13, CDKN1C, CDKN2A, CDKN3, CEBPD, CELF3, CEP97, CETN1, CFH, CGGBP1, CHIC2, CLEC16A,
CLN3, CLOCK, CNMD, COLGALT2, COQ8B, CRABP1, CRKL, CRY2, CSN3, CT62, CTBP1, CTNS, CTTN, CYLD, CYP2U1, CYP4F11, CYTH1, DAG1, DCLK1, DCUN1D4, DDX11, DDX18, DENND5B, DERA, DICER1,
DMAC2L, DMD, DNAI2, DNMT3L, DOK5, DPM2, DTL, DYNC1LI1, E2F3, EDEM3, ENTPD6, EP300, EPS8, ERAP1, ERG, ERGIC3, ERLIN1, ESR1, ETV2, F13B, FAM53C, FDFT1, FGF5, FKBP1A, FOSL1,
FOSL2, FOXC2, FOXF1, FYN, GAPDH, GARRE1, GATA1, GATA3, GHRHR, GJB3, GLP2R, GPR65, GSTM1, GTF2E2, HADHA, HAX1, HBB, HCRT, HEMK1, HERC6, HFE, HLA-DRB4, HLF, HOPX, HSP90B1,
HSPB1, HSPH1, ICAM3, ITGA2, JPT2, KANSL2, KAT8, KIAA0319, KIF18B, KLF3-AS1, KLHL21, LAMA1, LHX2, LITAF, LOC100170939, LOC1720, LOC339290, LOXL1, LYRM1, MAP2K2, MELK, MPIG6B, MST1R, MYLK, NFKBIA,
NPBWR2, NPR2, NR0B1, NR0B2, NRL, NTRK2, OAS1, OGFRL1, OTULINL, P4HTM, PAX8, PHGDH, PKP3, PLSCR3, PLXDC1, PLXNA1, PMM2, POLD4, PPWD1, PRCP, PRDX1, PSMD9, PTK2B, PUDP, RABL6,
RAC2, RAD50, RETREG2, RITA1, RNF34, RPAP1, SBSPON, SLC35F6, SLC37A4, SMIM8, SPACA9, SQOR, SYNGR3, TAF1C, TAF4, TALDO1, TANC2, TBC1D1, TFAM, TGFBI, TM9SF3, TMEM258, TMEM97, TP53, TRIM13,
TSEN2, TSFM, VWA7, WASHC3, WSB1, XK, ZNF586, ZSCAN5A, ZSWIM1, ZWINT

Down-regulated or lower (247):
ABCE1 ACAT2 ACOT9 ACSBG1 ACSL5 ADAM12 ADAM5 ADSL AFF1 AFF3 AGGF1 AGK AIF1 AKIRIN2-AS1 AKR1A1 AKR1C1 AKT1 AKTIP ALB ALDH3B1 ALDH7A1 AMH ANAPC5 ANGPT2 ANKHD1
ANKRD49 AOX1 APOE APOOL ARF1 ARHGAP35 ARL6IP4 ASPN ASS1 ATP2A3 ATP2C1 ATP5PF ATP5PO ATP6V0C ATP6V0E1 AURKA B4GALT7 BAIAP3 BAZ2A BBS7 BCAN BCAT1 BCS1L BMP1 BTN2A1
CABIN1 CALHM2 CALM3 CAMK2G CAPN2 CAPNS1 CAPRIN2 CASC3 CASP10 CASP2 CCDC30 CCDC33 CCDC40 CCNC CCNL2 CD24 CD44 CD74 CD82 CDC14A CDC25A CDC27 CDC42 CDH6 CDH9
CDHR5 CDK19 CDKN2D CDR1 CEND1 CENPQ CEP85 CHAD CHRNA2 CLCN6 CLINT1 CNOT3 CNOT8 CNTN2 COBLL1 COL13A1 COPB2 COPS8 CPNE3 CPNE6 CPOX CRYBB1 CTNNA1 CYP2A7P1 DBP
DCP1A DDO DDX3X DECR2 DENND3 DGCR6L DGKA DHX38 DKC1 DLGAP1 DNASE2 DNM2 DOCK9 DRD3 DTX2 ECE2 EFCAB14 EIF1AX EIF3G ELAVL2 ENC1 EPOR EPRS1 EPS8L1 EPS8L2
ERBB2 ERP44 ESRRG ETF1 EXT2 EYA2 FASTKD2 FBXO11 FER1L4 FGFR2 FRZB FTSJ1 FZR1 GAPDH GFI1B GGA3 GH1 GJA4 GJD2 GNA11 GPR135 GPR161 GREM2 GYS1 GZMK
H2AZ2 H2BC8 HAUS6 HELZ HESX1 HMBS IDH2 IGFBP1 IGSF3 IHH ILRUN INF2 ING1 INO80B INTS3 JADE2 KARS1 KCND2 KCNJ13 KCNJ14 LINC01565 LMF2 LRIT1 MAPKAPK2 MBNL1
MINDY2 MOG MTCL1 MTERF3 NET1 NFKB2 NIBAN1 NPR1 NR2C2 NR2E1 NRCAM NRG1 NUP210 NUS1P3 OSBPL7 P2RY13 PAFAH1B1 PAICS PGRMC1 PIGK PIN1 PLXND1 PPARD PPP2R5D PSMG1
RAB11B RECK RRN3 RRP8 RTN2 RTN3 RXYLT1 SATB2 SEC61A2 SEC63 SLC39A8 SMIM7 SMNDC1 SNCA SNTB2 SPAG7 SPTAN1 STC1 STXBP1 SUGCT TEDC2 TENT5A TGFBR2 TMEM132A TP53BP1
TRAPPC6A UFM1 XPO6 YRDC ZMYM2 ZMYND11 ZNF10 ZNF148 ZNF783 ZNF787 ZNF79 ZNF839 ZNF84 ZNHIT2 ZNHIT3 ZNHIT6 ZNRF4 ZP2 ZPBP ZSCAN12 ZSCAN16 ZYX
